Organism: Mus musculus
Source: Enrichr library SysMyo Muscle Gene Sets
Set type: genes differentially expressed in disease samples or models against controls
Resource: http://sys-myo.rhcloud.com/

Down-regulated or lower (300):
Emp1, Sgpl1, Srsf1, Myc, Itgb4, Srxn1, Clic1, Mest, Racgap1, Has2, Id1, Lasp1, Gpd2, Tpm1, Smarcc1, Anxa2, Ywhaq, Nusap1, Asap1, Ube2t, Pla2g4a, Ddit4, Haus6, Chst2, Kif4,
Tnc, Dlx2, Errfi1, Tagln2, Cdt1, Prim2, Rfc3, Met, Vcam1, Kif2a, Myod1, Ckap2, Cxcr4, Cd44, Plin2, S100a10, Gar1, Arpc5, Timp1, Rnf145, Cenpa, Ptbp3, Gdpd5, Sfxn1, Fosl1,
Epb41l2, Glipr2, Ccnb2, Dnajc9, Cks1b, Serpinf1, Ugcg, Prdx4, Elovl5, Cdc6, Actb, Ywhaz, Sfpq, Srsf9, Cdc20, Cdca8, Ccnf, Acot7, Rrm2, Snai2, Topbp1, Spp1, Ncam1, Fen1, Sec61a1,
Rrbp1, Bub1, Ssrp1, Tipin, Actn1, Ttk, Fmr1, Ctbp2, Evi2a, Mcm2, Gzmd, Hsd17b12, Slbp, Gm7809, Sec61b, Alcam, Id2, Smc2, Aprt, Csf1, Tgif1, Grem2, St3gal1, Rcc1, Cstf2,
Ccna2, Nop58, Smo, Tcf19, Fam91a1, Thyn1, Ncaph, Ppib, Haus3, Lbr, Tyms, Mcm3, Hmga2, Wipf1, Selenoh, Iqgap1, Sh3bgrl, Man2a1, Aspm, Rgs4, Anln, Tmsb4x, Cmtm3, Rfc5, H2ax,
Trim28, Snhg1, Gja1, Id3, Orc6, Mcpt8, Wee1, Tmod3, Calm2, Ezh2, Fignl1, Gclm, Cpt1a, U2surp, Cdk1, Dnmt1, Reln, Marcks, Nasp, Rbm14, Smc4, Hells, Selp, Rpa1, Pimreg,
Xpo1, Fkbp10, Ccnd1, H3f3b, Gm7846, Csrp2, Coro1c, Trp53, Basp1, Csrp1, Spdl1, Usp1, Pdia4, Birc5, Col4a1, Cdk4, Rhoj, Nek2, Tk1, Apaf1, Vegfa, Crtap, Ect2, Kdelr2, Tubb5,
Serpine1, Ugdh, Hnrnpm, Prc1, Tspan6, Kif22, Klf10, Dusp9, Lsm2, Rab34, Uhrf1, Efnb2, Ywhab, Nucleolin, Myo1b, Aurka, Dok1, Srsf2, Cdca4, Col3a1, Robo1, Ptgs1, ADSS, Flnb, Txnrd1,
Kif2c, Tes, Myef2, Kpnb1, Ly6e, Myh9, Cdca7l, Epha2, Shmt1, Fstl1, Capg, Dlx1, Hnrnpd, Sct, Cnn2, Rnf149, Prim1, Ak2, Smad7, Rpa3, Grk6, Arl4c, Mad2l1, Myl9, Arf4,
H2af-ps2, Plk4, Pcbp2, Ext1, Emp3, Tspan4, Cers2, Sptssa, Esd, Sox4, Mcm4, Rasa3, AU020206, Rad51, Pdpn, Gnai3, Ahcyl1, Kctd12, Rcn1, Kif23, Kif11, Pabpc1, Col18a1, Nrp1, Abracl,
Api5, Trim59, Mki67, Lamb1, Acsl5, Pola1, Srm, Actn4, Ccnb1, Bax, Rasa1, Lsm3, Ackr3, Mcm5, Serp1, Rfc4, Kif20a, Socs2, Arl6ip1, Naa38, Smc6, F2r, Plp2, Ngf, Trip13,
Plscr1, Adarb1, Matr3, Tmpo, Sp1, Cip2a, Arpc1b, Rcl1, Snrpa1, Foxc2, Top2a, Slc25a17, Rrm1, Lxn, Xist, Cenpk, Ptger4, Gmnn, Cxcl12, Srsf7, Col5a2, Ptgr1, Tacc3, Cttn, Plagl1

Set: MGS280 Murine prim myotube 4d diff v 4d diff GSE10424
Study: GSE10424
